# MECP2_KD_GDS4759_334_mouse_E16 primary cortical neuron cultures

Organism: Mus musculus (genes given as human orthologs)
Source: Harmonizome dataset GEO Signatures of Differentially Expressed Genes for Gene Perturbations
Set type: gene perturbation
Association: gene-gene associations by differential expression of gene A following perturbation of gene B
Measurement: gene expression by microarray

Increased expression (249):
KCNAB2, ATP6V1G2, ATP6V1C1, TBCB, RPL8, DLD, NINJ2, MRPS6, ACAT2, RPS12, SNF8, PDZD11, ITPA, GTF3A, TACC2, SMAD4, CWC15, VPS13A, SPC25, PDXP, CDC27, NDUFV3, IGSF21, RPS14, PRDX5,
MED14, CST3, CCL19, ATP6V0C, CCT6A, CNOT4, PIP4P2, TUSC3, PPP6C, DMXL2, RPAP1, AKR1E2, RPL27A, MAK, UBE2E1, GRM3, HPRT1, ARV1, ASF1B, RPL22, POLR3H, P2RY1, TGFA, APOE, BTBD10,
ALDOC, AP1M1, VBP1, ATP6AP1, TMEM160, ELP5, TUBB2A, HTRA4, PASK, LPXN, SNAI1, RPS8, NDUFA13, FBLN1, FTL, MAF1, MPC1, WDR44, SRD5A3, ERO1B, WHRN, VCP, WIF1, TEK, PRL,
RAMAC, GCSH, EIF3G, TEX22, HMGXB4, CSF1R, HELB, MID1IP1, SMIM23, TRPS1, DNAJC11, MANF, RPL38, PPIA, CHMP3, ATP8A1, PGAM5, SERINC1, PLP2, PRIMA1, HES7, PFKM, RTN1, GPR158, SRPX,
NDUFA8, RSL1D1, CYP2C9, FAM193A, RPL18A, COPZ1, UBA6, SYP, PGK1, RAC3, RPL36AL, METTL14, CBFB, NEGR1, RTN3, LIN9, VPS37A, TRAFD1, TAF7, MTHFR, NMNAT2, BOLA1, YWHAH, ASTN1, DNAAF4,
AMMECR1L, SGPP2, RPL18, ZNF248, RPL4, MYT1, TAGLN3, TBC1D16, PPP2R1A, RIN1, ZNF226, EPHA1, TALDO1, PSMA1, COXFA4, UBR4, PRKACA, VPS53, RPL10A, FCF1, SLCO3A1, S100A16, RPS29, GDPD5, PSMA6,
NAP1L3, SLC35B1, SSH2, PRMT5, RPS27A, OLFM1, PLA2G7, SLC35E4, LRRC58, ATP5MC3, TIMM8B, GPX4, TFRC, HIGD2A, TMX2, ATP5PD, SLMAP, TLE5, TJP2, RPS26, FAM199X, CNTNAP2, NR0B2, B3GNT1, PSMB6,
MORN3, SEC22C, JAGN1, RIOX2, PAX7, RAB3A, ARHGAP28, TXNRD2, NNAT, TIMM9, DKK4, DDX17, TMEM50A, RNF144A, CCDC117, RPL15, HARS1, HARBI1, MKNK2, DSTN, GABRB1, OAZ1, CD1D, DDX46, CPN2,
ZNF251, PDHA1, BASP1, EEF1A2, ISCU, ZNF383, PSMB2, CCT5, DEUP1, ENC1, TSPAN13, SH3GL3, TUBB, UQCRC1, HYCC1, PRRG1, RNF43, COP1, NOTCH3, FKBP2, ITPKB, TOMM70, UQCR11, SCARF1, MORF4L2,
TMA7, AGFG1, ITGB3BP, BCL9L, ITM2C, TBXT, DTX3, RPLP0, GSTA5, TMEM17, SOX2, RPS19, TYRO3, TUBB2B, TOM1L2, COX6B1, NCKAP1, CTDSP2, SH3BGRL3, RPL11, ACO2, PRICKLE2, AP1S2, HSBP1

Decreased expression (225):
C1QTNF3, COL5A2, THAP12, MMS22L, ADAM32, ANXA3, CARHSP1, SWT1, CASP1, ATP4A, CLMN, RNASE1, CYP1A2, MBOAT4, SLC25A41, PPP1R14A, ADRB2, ITGAM, AADAC, UBE2E3, EFHC2, OLFML2A, MRGPRX2, SRPX2, FCAMR,
TXK, UBQLN3, SH3BP4, GNAT1, LHFPL2, TPSG1, SLC12A2, ADAMTSL4, BHMT, KRT26, TNFRSF18, WDHD1, CNBP, MBD3L1, TTC36, CCDC51, FLYWCH1, KDSR, SAE1, NFE2, HEY2, ATG2B, HBZ, MEIOB, GREM2,
RAB20, CTXN3, TDRP, ARSJ, MSI1, KRT20, SRRM4, ULBP1, AACS, ALAS2, ABCC2, ALLC, HNRNPC, LRP1, PHF14, MYO3B, TICAM1, CELA2A, PCK2, ESRP1, TDRD5, PHOX2A, LIM2, STK25, SLAMF8,
STK3, TCL1A, GIMAP7, DLG3, PGC, RHOD, SSTR5, TENT5C, EML3, PATZ1, VPS29, VEPH1, MAGT1, ZNF367, HSD17B3, POPDC3, SGF29, CCNY, PRRX1, SLC17A3, SLC27A4, CRABP2, C5, SFXN1, PIWIL1,
CTSF, NAPA, ZNF574, CCDC63, AXL, SFXN3, CENPI, P2RY6, YWHAG, DUSP7, CDC45, SERPINF1, SAMHD1, TNNC2, TEKT4, VAMP8, STYXL1, DGKK, MAEL, SERPINA6, OCA2, DMTN, PLG, CHST6, REC8,
ECSCR, IMPA1, PRKRIP1, GPHN, AGRN, HJURP, PSMC6, FGG, STXBP5, PON1, XKR5, CDH1, TNFRSF13B, STRA6, GPR18, BTF3L4, KRT27, DENND2C, PNRC1, TNFSF4, CLIC6, TUFT1, RAI2, FASTK, GCHFR,
TYW2, NKD1, UBE2U, SERPINB1, LCN8, KITLG, RNASE10, FAH, REEP2, GAS2L3, ACTRT2, GSTM1, KMT5C, ANKDD1B, CYB561A3, RAB32, MED24, CLPB, MGP, TMT1B, AGTR2, KERA, RGL3, TLR1, ENO3,
PLCZ1, KCNK5, XDH, HSPB9, ZNF750, SCEL, ZNF526, ALS2CL, CTRB2, AGMO, CNN1, GTPBP10, TPH2, CRH, SYNGR4, SREBF2, AMBP, ROBO4, ZNF639, FYB1, SPAM1, DPPA5, TFAP2E, OLFML1, VIT,
TACSTD2, PRKCA, FCMR, NMUR2, H2BC11, CALML5, JADE1, CEP72, TREH, UBE2J1, CATSPERQ, RTBDN, METTL2A, PID1, RHBDD3, CPNE9, TBC1D25, DNAJC12, TMPRSS13, SERPING1, ZNF217, KRTCAP2, PRSS41, HRH1, BPIFC

Study: GDS4759
Link: http://www.ncbi.nlm.nih.gov/geo/query/acc.cgi?acc=GDS4759
